Organism: Homo sapiens
Source: Harmonizome dataset Tahoe Therapeutics Tahoe 100M Perturbation Atlas
Set type: drug perturbation
Association: gene-drug perturbation associations by differential expression of gene following drug perturbation
Measurement: gene expression by RNA-seq

Increased expression (100):
HSP90AB1, AREG, VMP1, NPM1, RPS12, PCBP2, HNRNPU, TOP2A, KIF5B, MMP12, RPS2, MKI67, SMC4, DST, ANKRD12, HSP90AA1, CENPF, EIF3A, CSNK1A1, CCT5, ROCK1, PRRC2C, GOLGA4, SMARCC1, AKAP12,
RBM39, EIF5B, SET, CALM2, RPS7, CCSER1, TMEM41B, DNAJC5, DSPP, SRRM2, EGLN1, PPIG, RPL21, ANKRD11, ERC1, ZNF638, ENO1, SMC1A, SUPT16H, CCDC88A, CTNNA1, SREK1, SYNE2, PRKCI, ZNF146,
ITGA2, MARCHF4, RPL37A, XRN1, ZEB1, NFE2L1, ANP32B, SMARCC2, SRSF11, SPATS2, LUC7L3, CDK13, ARID1B, BNIP3, NARS1, PSIP1, FER, GOLGB1, QKI, HSPD1, KDM3B, SYNCRIP, ERRFI1, ZNF292, SOS1,
HSPA4, AKAP9, YAP1, BNIP3L, ZBTB20, DSCAM, MACF1, GFPT1, LRRFIP1, ZFC3H1, ANKS1B, LRP6, ARL6IP1, TTC17, GPBP1, TPM3, SSRP1, AKAP13, CHD4, MSH6, KHDRBS1, PUM1, CENPE, EHBP1, GBE1

Decreased expression (100):
- GAPDH (glyceraldehyde-3-phosphate dehydrogenase)
- VIM (vimentin)
- SCD (stearoyl-CoA desaturase)
- TMSB10 (thymosin beta 10)
- SLC38A2 (solute carrier family 38 member 2)
- SEMA3A (semaphorin 3A)
- RPL35A (ribosomal protein L35a)
- SEMA3C (semaphorin 3C)
- DKK1 (dickkopf Wnt signaling pathway inhibitor 1)
- HMGA1 (high mobility group AT-hook 1)
- MGAT4C (MGAT4 family member C)
- NLGN1 (neuroligin 1)
- BCHE (butyrylcholinesterase)
- HSPA5 (heat shock protein family A (Hsp70) member 5)
- PFN1 (profilin 1)
- ATP5F1B (ATP synthase F1 subunit beta)
- ALDH1A1 (aldehyde dehydrogenase 1 family member A1)
- SLC2A3 (solute carrier family 2 member 3)
- RPLP1 (ribosomal protein lateral stalk subunit P1)
- ACTG1 (actin gamma 1)
- CARD16 (caspase recruitment domain family member 16)
- MDM2 (MDM2 proto-oncogene)
- HLA-A (major histocompatibility complex, class I, A)
- CELF2 (CUGBP Elav-like family member 2)
- TPT1 (tumor protein, translationally-controlled 1)
- CCND1 (cyclin D1)
- DLC1 (DLC1 Rho GTPase activating protein)
- RPLP0 (ribosomal protein lateral stalk subunit P0)
- CUBN (cubilin)
- MYL12B (myosin light chain 12B)
- FTL (ferritin light chain)
- ERO1A (endoplasmic reticulum oxidoreductase 1 alpha)
- LOC112694756 (uncharaterized LOC112694756)
- KRR1 (KRR1 small subunit processome component)
- CCT8 (chaperonin containing TCP1 subunit 8)
- EIF1 (eukaryotic translation initiation factor 1)
- RPS6 (ribosomal protein S6)
- ATP11A (ATPase phospholipid transporting 11A)
- HNRNPA2B1 (heterogeneous nuclear ribonucleoprotein A2/B1)
- CXADR (CXADR cell adhesion molecule)
- H1-0 (H1.0 linker histone)
- DYNC1H1 (dynein cytoplasmic 1 heavy chain 1)
- AP3S1 (adaptor related protein complex 3 subunit sigma 1)
- EEF2 (eukaryotic translation elongation factor 2)
- TMEM123 (transmembrane protein 123)
- TENM3 (teneurin transmembrane protein 3)
- PHLDA1 (pleckstrin homology like domain family A member 1)
- PIK3CA (phosphatidylinositol-4,5-bisphosphate 3-kinase catalytic subunit alpha)
- CLDN1 (claudin 1)
- MTAP (methylthioadenosine phosphorylase)
- POTEF (POTE ankyrin domain family member F)
- ZNF217 (zinc finger protein 217)
- RPS24 (ribosomal protein S24)
- ZSWIM6 (zinc finger SWIM-type containing 6)
- EIF4A1 (eukaryotic translation initiation factor 4A1)
- ITGBL1 (integrin subunit beta like 1)
- S100A6 (S100 calcium binding protein A6)
- NF1 (neurofibromin 1)
- TXNRD1 (thioredoxin reductase 1)
- TGM2 (transglutaminase 2)
- CSMD1 (CUB and Sushi multiple domains 1)
- EEF1G (eukaryotic translation elongation factor 1 gamma)
- BIRC6 (baculoviral IAP repeat containing 6)
- RPL12 (ribosomal protein L12)
- S100A10 (S100 calcium binding protein A10)
- IFIH1 (interferon induced with helicase C domain 1)
- GJA1 (gap junction protein alpha 1)
- ADGRG6 (adhesion G protein-coupled receptor G6)
- CLTC (clathrin heavy chain)
- ROBO2 (roundabout guidance receptor 2)
- ZC3H11A (zinc finger CCCH-type containing 11A)
- RPL27A (ribosomal protein L27a)
- SMURF2 (SMAD specific E3 ubiquitin protein ligase 2)
- ARPC2 (actin related protein 2/3 complex subunit 2)
- RPS19 (ribosomal protein S19)
- RPL38 (ribosomal protein L38)
- CDK6 (cyclin dependent kinase 6)
- PCDH7 (protocadherin 7)
- FTH1 (ferritin heavy chain 1)
- APP (amyloid beta precursor protein)
- NR5A2 (nuclear receptor subfamily 5 group A member 2)
- TWSG1 (twisted gastrulation BMP signaling modulator 1)
- CDK17 (cyclin dependent kinase 17)
- ZNF804A (zinc finger protein 804A)
- ARB2A (ARB2 cotranscriptional regulator A)
- CBX3 (chromobox 3)
- RAP1GDS1 (Rap1 GTPase-GDP dissociation stimulator 1)
- NPEPPS (aminopeptidase puromycin sensitive)
- TUBB (tubulin beta class I)
- PRR16 (proline rich 16)
- MAP3K4 (mitogen-activated protein kinase kinase kinase 4)
- RPL19 (ribosomal protein L19)
- TENT4A (terminal nucleotidyltransferase 4A)
- MRPS5 (mitochondrial ribosomal protein S5)
- VCL (vinculin)
- YBX1 (Y-box binding protein 1)
- HSPB1 (heat shock protein family B (small) member 1)
- TBL1XR1 (TBL1X/Y related 1)
- CALR (calreticulin)
- ANXA2 (annexin A2)

Set: Procainamide (hydrochloride)_A-427
Procainamide (hydrochloride) perturbation in A-427 cell line (Tahoe Therapeutics)
